Organism: Homo sapiens
Source: Harmonizome dataset LINCS L1000 CMAP Signatures of Differentially Expressed Genes for Small Molecules
Set type: small molecule perturbation
Association: gene-small molecule associations by differential expression of gene following small molecule perturbation
Measurement: gene expression by L1000 assay

Increased expression (13):
- PCK2 (phosphoenolpyruvate carboxykinase 2, mitochondrial)
- COL9A3 (collagen type IX alpha 3 chain)
- C6orf62 (chromosome 6 open reading frame 62)
- MAGEA3 (MAGE family member A3)
- DDIT4 (DNA damage inducible transcript 4)
- PIP (prolactin induced protein)
- IER3 (immediate early response 3)
- TIPARP (TCDD inducible poly(ADP-ribose) polymerase)
- ANOS1 (anosmin 1)
- MAGEA6 (MAGE family member A6)
- DKK3 (dickkopf Wnt signaling pathway inhibitor 3)
- MAOB (monoamine oxidase B)
- 1060P11.3

Decreased expression (9):
- PUDP (pseudouridine 5'-phosphatase)
- ATP5MJ (ATP synthase membrane subunit j)
- FILIP1L (filamin A interacting protein 1 like)
- CTSH (cathepsin H)
- PCP4 (Purkinje cell protein 4)
- JMJD6 (jumonji domain containing 6, arginine demethylase and lysine hydroxylase)
- ATF5 (activating transcription factor 5)
- PDLIM5 (PDZ and LIM domain 5)
- SLC6A14 (solute carrier family 6 member 14)

Gene list: BRD-K74514084_S1035_MCF7_6.0_h_10.0_um
